Gene set: BRD-K88378636_withaferin-a_HS578T_24_h_3.33_um
Species: Homo sapiens
Database: Harmonizome dataset LINCS L1000 CMAP Signatures of Differentially Expressed Genes for Small Molecules
Set type: small molecule perturbation
Association: gene-small molecule associations by differential expression of gene following small molecule perturbation
Measurement: gene expression by L1000 assay

Increased expression (240):
1060P11.3, ABHD4, ACSL1, ADAM28, ADGRG2, AIM2, AKR1B10, AKR1C1, ALKBH1, ANKRD12, AQP3, ARFIP2, ARG1, ARMCX3, ASS1, ATF3, ATP1B1, ATP6V0E1, ATP6V1E1, BAG3, BANP, BAZ1A, BLVRB, BTG2, CA2,
CADM1, CALCOCO2, CAMP, CCND1, CD36, CD52, CD55, CDC25A, CDKN1A, CEBPG, CHI3L1, CHIC2, CHORDC1, CKS2, COBL, COL2A1, CRABP1, CRYAB, CTH, CXCL13, CXCL5, CYB5R1, DCP2, DDIT3, DEFB1,
DENND1B, DNAJB1, DNAJB2, DNAJB4, DNAJC6, DNM1, DRC9, DSP, DUSP1, DUSP3, DUSP6, DYRK3, EGR1, EGR3, EIF5, ELF5, EXOSC4, F13A1, FEZ2, FGF13, FOSB, FOXC1, FRZB, FTH1, GADD45A,
GADD45B, GALNT6, GATA3, GCNT3, GLA, GLRX, GLS, GNLY, GNPDA1, GPC3, GPER1, GULP1, H2BC12, H2BC12L, H2BC8, H3C10, H4C8, HEY1, HMOX1, HOXB2, HP, HSPA1A, HSPA2, HSPA6, HSPB8,
HSPBAP1, HSPH1, HTATIP2, IDS, IER2, IFRD1, IGF2BP2, IL10RA, IL1R2, IL6, IL6R, ISG20, JMJD6, JUNB, KDM5A, KDM7A, KLF10, KLHL21, KLHL24, KRT14, KRT16, KRT23, KRT5, KRT6B, KYNU,
LAMP2, LCN2, LHFPL2, LOC100272216, LOC100505650, LPIN1, LTF, MAFF, MAN1A1, MAOB, MAP1LC3B, MCOLN1, ME1, MFAP3L, MIR22HG, MLLT11, MLPH, MOSPD1, MSRB1, MT1M, MT1X, MTF2, MXI1, NCALD, NCF2,
NCOA3, NEDD4L, NEU1, NIBAN1, NOTCH2NLA, NPC1, NR4A1, NR4A2, NSFL1C, OSER1, P4HA1, PEA15, PELI1, PERP, PGRMC1, PI3, PIK3C2A, PMAIP1, PNP, PPM1A, PPP1R15A, PROM1, PSMD13, RAB29, RAB5IF,
RAD9A, RAE1, RAPGEF2, RCAN1, RGS2, RIT1, RNF114, RRAGD, RSRP1, S100A12, S100A7, S100A8, S100A9, SAT1, SCGB1D2, SCGB2A1, SCGB2A2, SERPINA3, SIK1, SIK3, SLC2A3, SLC30A1, SLC31A1, SLC31A2, SLC33A1,
SLC38A1, SLC5A3, SLC6A14, SLC6A8, SLCO4A1, SMIM7, SNX11, SOX10, SPR, SPTLC2, SQSTM1, ST3GAL6, ST7, STX3, TAC1, TAX1BP1, TFAP2B, TFPI, TRIB3, TRIM29, TRPS1, TUBA4A, TUBB2A, TUFT1, TUT7,
TXNIP, UBR4, UBXN7, UCHL1, UFD1, UGCG, USP47, WBP2, XIST, ZC3H15, ZFAND5, ZFP36, ZNF292, ZNF331, ZNF586

Decreased expression (210):
TIMP3, TYMS, NDN, IGFBP2, MYOF, TM4SF1, THBS1, SOX4, GATM, MBNL1, ARHGAP1, SNAP25, PRRX1, SERBP1, MXRA5, ALDH1A3, FLNB, RAMP1, PDE8B, SLC4A4, ABAT, WDR1, CTBP1, ADO, DDB2,
WWTR1, SPARC, FILIP1L, MGP, POSTN, CXCL10, PLCB3, ID4, ARPC1A, LIPA, DAG1, ACTA2, NNT, TNS3, ERAP2, OXCT1, LAMC1, PLN, IFIT1, ARL4C, RGS5, NR2F1, RBM3, BST2, EREG,
HS3ST1, IFI44L, FST, RBFOX2, IFITM1, HLA-C, TP53, RFTN1, ATF1, MXRA7, MMP12, LYPLA1, CEACAM5, DPY19L2P2, ABL1, COL5A1, OAS3, LIG1, MAGEA12, MX1, PALLD, IGFBP5, MCM5, MARCKS, GABBR2,
MYLK, MARCKSL1, OLFM4, SEC23A, DLD, COMP, ACOX2, PTPRN2, SULF1, PLS3, MYH11, LAMB1, HES1, SMAD3, GSTM4, PDIA5, PTGS1, DKK3, CCNG1, FGFR3, AKR7A2, PRSS23, PTGIS, AKAP12, SYNJ2,
GSTM3, MAN1C1, TGFBR2, IMPDH2, IGFBP3, TMEM14A, IFRD2, NREP, MAGEA3, SERPINE2, AKAP7, DES, FARP1, H4C3, PCCB, IPO5, C6orf62, PLSCR4, ARHGDIB, AP2B1, TFF1, PSD3, TUBB, ISG15, SLC39A6,
FEZ1, HNRNPD, CD58, PCP4, PDLIM2, PDGFC, SYNCRIP, ADIRF, STMN1, PDGFD, ARMCX2, FOXF1, COL1A2, BASP1, AXL, LGALS3BP, FSTL1, RAB31, GBP1, FBN1, IARS2, OAS2, PNMA2, TPM1, HEG1,
CEACAM6, FLRT2, PKIG, KIF20A, A2M, PGM1, CYFIP2, CCND2, CNN3, LRIG1, CILP, AEBP1, FHL1, TSPYL4, SUB1, DCK, FAM3C, PDGFRA, HLTF, MSLN, TOP2A, EFEMP1, MAGEA6, PAIP1, CPS1,
NIPSNAP2, HLA-B, NEFH, MTHFD1, CXCL12, DPYSL3, VCAN, ADD3, LGR5, LOXL1, IGFBP7, CCDC85B, DUOX2, SORBS3, LAMA4, PBX1, CKB, PEX11A, LTBP2, UPK1B, TMEM47, CD99, FERMT1, PSMB8, CALD1,
TGFB1I1, MAN2B2, RARRES1, MYH10, CDH11, PTGER4, SRI, F2R, HNRNPA3, PRKAR2B
